# Mestinon

Organism: Homo sapiens
Source: Enrichr library LINCS L1000 Chem Pert Consensus Sigs
Set type: genes differentially expressed after treatment with a drug or compound
Resource: https://maayanlab.cloud/sigcom-lincs/#/Download

Up-regulated or higher (249):
FGFR3, LMNB1, TCL1A, SEMA3F, UPK1B, HMBS, ARL1, CSRP2, SIK1, COG5, S100P, BPGM, CCND1, SPRR1B, SLC19A2, IDH3A, FERMT1, TSPYL5, LMO4, ARMC8, CCNB2, GSR, ELANE, RGCC, FOXG1,
ALDH5A1, COL4A3, ROCK2, FUCA1, PDK4, TPD52L1, NUP37, DLG5, CFLAR, COQ2, S100A8, DLST, PLCB1, GALNT14, SELENOT, PBX1, TNS3, LAMA3, PUF60, COL4A6, PRPF4, CASK, MTHFD1, CCNA2, PODXL,
BID, AKAP11, TMEM47, FCHSD2, HSD17B4, TMEM230, LTF, S100A14, MREG, IL6ST, CTSH, TMEM50B, PCLAF, TMEM106B, GPD1L, GID8, EEF1D, TOMM20, RGS13, CRNN, UNC13B, MRPS16, ALDH1L1, RAD23B, CNOT4,
PRC1, FKBP5, POU2AF1, SPRR3, F3, EFEMP1, NFKB2, DLD, TBL1X, RREB1, SFXN1, BCL6, EPHB2, TOP1, S100A12, LAMB1, AKR1B10, PUM2, FOXF1, MYO5C, ADIRF, RRM1, COBLL1, MAOA, ASPH,
SLC37A4, SPRED2, HSPD1, KHDRBS3, CSTA, TGM2, PTEN, ZWINT, PPP1R3C, GINS2, DNAJC9, PFKL, PTK2, INPP5A, RHCG, ZBTB35, TMEM243, PSCA, GFAP, SLC25A46, CCL18, IFNG, CXCL9, UPF3B, TACSTD2,
NNT, IPO7, ANKS1A, PER1, NMRK1, TTR, MT1M, XK, CD19, STOM, MS4A3, INTS6, SERPINE1, STIMATE, S100A9, CYP4B1, SET, ZBED2, MPZL2, FAM107A, GCLC, NFIL3, HPRT1, SRSF1, ETF1,
POU5F1B, SMC1A, HIRA, XPO7, RRM2, NUSAP1, SLC22A5, GGCX, UBR7, BZW1, ANXA3, KRT5, UQCRH, PCDH9, RHOB, MCM6, GZMB, UNG, DNTT, ALDH4A1, SLC4A1, PRDX2, XRCC5, NUP85, PHKB,
VTI1B, AREG, PURA, MRTFB, NFATC4, CA12, ZBTB18, LRIG1, RAMP3, MKI67, ACTR2, LTA4H, EREG, TBL1XR1, HP, JADE2, SEC16A, ST3GAL5, VAMP5, NGRN, ALDH2, PAX5, CA2, ARNT2, AUTS2,
DUSP1, MALL, HACD2, FPR1, ZC3H13, CCDC47, SLC25A14, S100A2, TOP2B, RBM34, KRT6B, AHSP, FBXO11, MT1X, CHPT1, MAPKAP1, PIK3R3, GINS1, MAPK14, NCBP2, ZDHHC6, KLF9, SIAH2, GLUL, PCNA,
PALLD, RBM39, PSD3, GJA1, ZBTB16, KRT13, LTBP1, APOLD1, PPP1R16B, PPARG, CAV2, TBC1D16, NAT1, UAP1, SCD, EIF2S3, SLC38A1, DDIT4, CEACAM6, SERPINB1, HNRNPA0, TSC22D3, KRT6A, CHN1

Down-regulated or lower (248):
KCNS3, SERPINA5, CX3CR1, CAPNS1, FCER1A, RHOC, LGALS3BP, NREP, HERC6, TNNT1, MX2, EVI2A, DCN, PROM1, RAB32, LY6E, GAS1, HOXC6, SFRP1, PPP1R13B, ITGB2, PTGS2, CRABP2, HSPA2, RAB11FIP1,
TWIST1, IL32, RSAD2, PRSS8, PEG3, EPB41L3, ABHD11, INSM1, HOXB6, MSRA, TUBB2B, TM4SF1, PPP2R3A, HLA-DQA1, CRABP1, AMIGO2, WIF1, SCGB1D2, PDGFRL, QPCT, ALDH1A3, DLK1, JAM3, NDFIP1, DEGS1,
NEFH, KRT18, TIMM22, PHLDA2, CCL2, JUND, RTN1, MYO6, BMP4, SQSTM1, IGFBP3, IFIT1, CCL5, RETREG1, RCBTB2, TMSB15A, TSPAN8, TLE5, KLK11, S100A4, ATF3, HLA-B, CCN1, GREM1, IER5,
STMN4, MXI1, ESYT1, DPP4, DAPK1, NR3C1, RELB, GOLM1, DLX2, E2F2, DUSP11, BEX1, FAR2, HOXD1, FABP4, IFI6, OXTR, BEX3, CCL8, CYB5R2, PLK2, MMP2, PTGIS, PLAC8, PTOV1,
TIMP1, EPCAM, OAS1, AZGP1, MX1, LPAR6, HPGDS, MAP7, SPP1, ACADVL, COL15A1, PLSCR3, BGN, PCSK1N, STX3, MMP7, RAP1GAP2, ISG15, ACKR4, LSR, HSPA8, TUBB2A, IFI44L, GABRP, POSTN,
VTCN1, ABCA8, NUPR1, ATP8B1, KCTD14, NSG1, GMPR, GOLGA8H, ID4, LY86, NCALD, CARD10, OSR2, MDK, SIGIRR, CCDC28A, NECTIN3, DSP, AHR, PTPRN2, CLDN3, IFI35, SEZ6L2, TFF3, CALML5,
PDGFC, RRAS2, TGFBR3, TRIM36, NELL2, ITGB7, OAS3, INHBA, CXCL2, CXCL3, THBS2, HSPA6, BEX4, ASCL1, HOXB2, PNKP, DCLK1, SCGB2A2, PDZK1IP1, SLCO3A1, STX1A, COL10A1, ID2, VNN1, RGS3,
TCTA, WNT5A, BCAM, TPPP3, IL13RA2, PMP22, RTN2, PGBD5, DNAJB2, AMOTL2, DPYSL3, SCGB2A1, ARHGAP29, RNASE1, SULF1, LIF, TOX3, TBX3, EMP3, MANSC1, RBP1, CYP1B1, FBP1, GRB7, RGS16,
SHOX2, PLD3, GALNT6, SFRP4, ARHGAP15, PLEKHB1, RNF128, NCAM1, GDF15, COL9A2, TEX10, HDAC9, ESR1, IFI44, UCHL1, CXCL1, COLEC12, SLC67A1, EGR2, ADGRG1, RPS27L, PCOLCE, EEF1A2, SNAI2, PYCARD,
IFIT3, OAS2, GRP, CD55, CASP10, SCG5, PLXNC1, IFITM1, CXCL8, ACTA2, UBB, HMG20B, ITGBL1, DAB2, SOX9, RGS10, BAMBI, P2RX4, FZD2, CDKN1C, PEG10, CDKN2C, LGALS1
